# Mir-205 Critical Lacrimal Gland GSE95108 1

Organism: Mus musculus
Source: Enrichr library RNAseq Automatic GEO Signatures Mouse
Set type: genes differentially expressed between conditions of a GEO RNA-seq study

Up-regulated or higher (250):
2610021A01Rik, Abat, Dcc, Abcd1, Abcd2, Acbd5, Actg1, Aif1l, Akt3, Aldh3a2, Amot, Angptl2, Ankrd6, Ap1m1, Ap2m1, Apaf1, Apba2, Apc2, Aplp1, Arhgap18, Ark2c, Art3, Ascl1, Astn1, Avl9,
B3galt5, B4galt6, BC017643, Bicd2, Bmerb1, Bok, Braf, Brinp2, Brsk2, C1qb, C2cd2l, Cabp7, Cadm1, Calca, Casd1, Cask, Ccdc80, Ccdc92, Cd93, Cdhr1, Cdr2l, Chn1, Chrnb2, Chst10, Cirbp,
Clcn4, Clip3, Cog1, Col1a1, Crip2, Crmp1, Ctps2, Dchs1, Dcx, Dhrs7, Dok4, Dop1b, Dpysl4, Dtd2, Dusp26, Dynlt1b, Ebf1, Ebf2, Efr3b, Elavl4, Emilin1, Eng, Epb41, Epn2, Etnk1,
Ets1, Exoc6, Eya2, Faxc, Fbln2, Fbxo44, Fbxw11, Fdft1, Fgfr4, Flt4, Fscn1, Fut8, Fyn, Galnt9, Gm21451, Gm28036, Gm28438, Gm3055, Gng3, Gpd1l, Gpm6b, Gpr161, Gprin1, Gpsm1, Gramd4,
Grb10, Habp4, Heg1, Herc3, Hes6, Hexa, Hid1, Hmgcr, Hs3st1, Hspa4l, Htr3a, Il17ra, Inppl1, Insm1, Ipmk, Irf2bp2, Irgq, Kctd17, Kdm7a, Kif1a, Kif21b, Kif3c, Kit, Klhdc10, Lipo3,
Loxl1, Lrch3, Lrrc57, Lrtm2, Mamld1, Manba, Map7d2, Mapk8ip2, Mapk9, Mapre2, Mcc, Meis3, Mettl22, Mgat3, Mgrn1, Mtcl3, Mtfr1l, Mtmr11, Mturn, Myadm, Nanos1, Ncan, Necab3, Nes, Nkiras2,
Nol4l, Npdc1, Nsdhl, Nsmf, Numbl, Olig2, Opn3, Orai2, Otof, Otud7a, Pard6b, Parp6, Pcbp3, Pcdh20, Pcdhgb1, Peli1, Pgam5, Phc2, Piezo1, Pik3cd, Pja2, Plcxd2, Plxna3, Plxna4, Ppp1r15b,
Prdx3, Prnp, Ptgds, Ralgds, Rapgef2, Rbm18, Rcbtb1, Reck, Rfk, Rgs3, Rgs4, Rimkla, Rassf4, Ripk1, Ripor1, Rnd2, Robo4, Rragd, Rsrp1, Sanbr, Sardh, Scrn1, Sdc3, Sec14l1, Sema6c,
Septin3, Sh3bp2, Slain1, Slc1a4, Slc25a44, Slc29a1, Slc35a1, Slc35f5, Slc8a3, Sorbs2, Spata13, Srgap2, Srrm4, St8sia2, Stk25, Stk32b, Stk39, Stmn2, Taf4b, Tagln3, Tfec, Thbs2, Thbs3, Tmem170b, Tmem229a,
Tmub2, Tollip, Traf4, Trim35, Trip4, Trp53i11, Tspan11, Tspan18, Tubb3, Tubb4a, Ube2j1, Ubfd1, Unc13b, Unc79, Wbp1l, Wdfy1, Wdr7, Wdr90, Wnk2, Zfp367, Zfp423, Zfp518b, Zfp658, Zmiz2, Zswim4

Down-regulated or lower (250):
Aard, Acin1, Adk, Aldh4a1, Anapc13, Arhgef5, Arl3, Atp5f1e, Atp5if1, Atp5mc3, Atp5me, Atp5mf, Atp5mg, Atp5mj, Atp5mk, Atp5pd, Atp5pf, Atp5po, Barx2, Bcas2, Bri3bp, Btaf1, C1d, Cacybp, Cbx1,
Cbx3, Ccdc34, Ccdc59, Ccng1, Ccrl2, Cebpzos, Celsr1, Chchd2, Cks1b, Cks2, Commd3, Cox5a, Cox6b1, Cox6b2, Cox6c, Cox7a2l, Cox7b, Dcp2, Ddx17, Ddx6, Dhx9, Dnajc19, Dnttip2, Dynll1, E2f4,
Edaradd, Eef1b2, Ehbp1, Eml2, Entpd6, Eny2, Erdr1x, Esp6, Fkbp3, Fsaf1, Fubp1, Fzd6, Gcat, Gcnt1, Gid8, Gm10053, Gm10177, Gm10275, Gm10288, GM10800, Gm12918, Gm13092, Gm15387, Gm15500, Gm20458,
Gm20716, Gm7536, Gm8186, H1f4, H4c4, Hddc2, Hint1, HIST1H2AP, Hmgn3, Hnrnpa3, Hspe1, Ide, Ifitm1, Ifitm3, Kif13a, Kifc1, Laptm4a, Lars2, Lipt2, Lsm14b, Lsm4, Lsm7, Magoh, Marchf7, Med8,
Mgme1, Micos10, Mid1, Mob2, Morc4, Mrpl23-ps1, Mrpl42, Mrpl52, Mrps18c, Mrps24, mt-Nd3, Mt1, Ndufa2, Ndufc1, Ndufc2, Ndufs6, Nip7, Nme6, Npm1, Npr3, Nudt11, Oaz1, Ost4, Pabpc1, Pabpn1,
Pam, Pdap1, Pdcd5, Peli2, Perp, Pfkfb1, Phf10, Polr2k, Polr3g, Ppia, Prrc2c, Psenen-ps, Psme4, Ptma, Ptrh2, Purb, Ralgps2, Rbis, Reep3, Rnaseh2c, Rpl11, Rpl13a, Rpl14, Rpl15, Rpl17,
Rpl18, Rpl18a, Rpl19, Rpl22, Rpl22l1, Rpl23, Rpl23a, Rpl26, Rpl27-ps3, Rpl27a, Rpl28, Rpl30, Rpl32, Rpl34, Rpl35, Rpl35a, Rpl35rt, Rpl36, Rpl36al, Rpl36a, Rpl37, Rpl38, Rpl39, Rpl41, Rpl7, Rpl7a,
Rpl9, Rplp1, Rplp2, Rps10, Rps11, Rps12l1, Rps13, Rps13-ps2, Rps15, Rps15a, Rps16-ps2, Rps17, Rps19, Rps20, Rps21, Rps23, Rps23-ps1, Rps24, Rps25, Rps26, Rps27, Rps27a, Rps27l, Rps27rt, Rps29,
Rps3, Rps6, Rps8, Rps9, Rreb1, Rsrc2, Rtf1, Rtraf, S100a10, Sapcd1, Scaf11, Sec61b, Sgip1, Siva1, Ska1, Rfc1, Slc20a2, Slc23a4, Slirp, Smim30, Snrpe, Snrpg, Spc24, Sub1, Sult5a1,
Swi5, Tamm41, Tceal9, Tcf20, Tmem256, Tnrc6b, Tomm7, Tpt1, Tram1, U2af1, Ubac2, Uqcr10, Uqcr11, Uqcrb, Uqcrh, Usp36, Usp50, Utrn, Vamp3, Wdr12, Yy1, Zfp462, Znhit1, Znrf3

Study: GSE95108
